# Clonidine (hydrochloride)_J82

Organism: Homo sapiens
Source: Harmonizome dataset Tahoe Therapeutics Tahoe 100M Perturbation Atlas
Set type: drug perturbation
Association: gene-drug perturbation associations by differential expression of gene following drug perturbation
Measurement: gene expression by RNA-seq

Clonidine (hydrochloride) perturbation in J82 cell line (Tahoe Therapeutics)

Increased expression (100):
- MYH9 (myosin heavy chain 9)
- EXT1 (exostosin glycosyltransferase 1)
- INTS6 (integrator complex subunit 6)
- ERBIN (erbb2 interacting protein)
- HNRNPA2B1 (heterogeneous nuclear ribonucleoprotein A2/B1)
- HSP90AA1 (heat shock protein 90 alpha family class A member 1)
- ASPH (aspartate beta-hydroxylase)
- TLE4 (TLE family member 4, transcriptional corepressor)
- MSN (moesin)
- ZSWIM6 (zinc finger SWIM-type containing 6)
- DST (dystonin)
- LPP (LIM domain containing preferred translocation partner in lipoma)
- DCBLD2 (discoidin, CUB and LCCL domain containing 2)
- PDLIM5 (PDZ and LIM domain 5)
- SLIT2 (slit guidance ligand 2)
- HSP90AB1 (heat shock protein 90 alpha family class B member 1)
- PLEC (plectin)
- VCL (vinculin)
- PTPRG (protein tyrosine phosphatase receptor type G)
- ASAP1 (ArfGAP with SH3 domain, ankyrin repeat and PH domain 1)
- WNT5B (Wnt family member 5B)
- SH3RF1 (SH3 domain containing ring finger 1)
- CRIM1 (cysteine rich transmembrane BMP regulator 1)
- BCAR3 (BCAR3 adaptor protein, NSP family member)
- MICAL2 (microtubule associated monooxygenase, calponin and LIM domain containing 2)
- ACTN1 (actinin alpha 1)
- NEDD4L (NEDD4 like E3 ubiquitin protein ligase)
- FLNA (filamin A)
- ABTB2 (ankyrin repeat and BTB domain containing 2)
- LAMC1 (laminin subunit gamma 1)
- MAP4K4 (mitogen-activated protein kinase kinase kinase kinase 4)
- PPP1R15A (protein phosphatase 1 regulatory subunit 15A)
- AHNAK (AHNAK nucleoprotein)
- CALD1 (caldesmon 1)
- NAV2 (neuron navigator 2)
- UACA (uveal autoantigen with coiled-coil domains and ankyrin repeats)
- PLOD2 (procollagen-lysine,2-oxoglutarate 5-dioxygenase 2)
- PALM2AKAP2 (PALM2 and AKAP2 fusion)
- HNRNPU (heterogeneous nuclear ribonucleoprotein U)
- PPP6R3 (protein phosphatase 6 regulatory subunit 3)
- HUWE1 (HECT, UBA and WWE domain containing E3 ubiquitin protein ligase 1)
- COL7A1 (collagen type VII alpha 1 chain)
- SYNE2 (spectrin repeat containing nuclear envelope protein 2)
- SMURF2 (SMAD specific E3 ubiquitin protein ligase 2)
- TPM3 (tropomyosin 3)
- SFPQ (splicing factor proline and glutamine rich)
- HSPH1 (heat shock protein family H (Hsp110) member 1)
- SMYD3 (SET and MYND domain containing 3)
- DNAJA1 (DnaJ heat shock protein family (Hsp40) member A1)
- SET (SET nuclear proto-oncogene)
- SPTAN1 (spectrin alpha, non-erythrocytic 1)
- SMC1A (structural maintenance of chromosomes 1A)
- DOCK5 (dedicator of cytokinesis 5)
- PICALM (phosphatidylinositol binding clathrin assembly protein)
- DYNC1H1 (dynein cytoplasmic 1 heavy chain 1)
- AGAP1 (ArfGAP with GTPase domain, ankyrin repeat and PH domain 1)
- ARHGAP29 (Rho GTPase activating protein 29)
- LARP4B (La ribonucleoprotein 4B)
- HERC4 (HECT and RLD domain containing E3 ubiquitin protein ligase 4)
- HSPA8 (heat shock protein family A (Hsp70) member 8)
- MYL6 (myosin light chain 6)
- CTBP2 (C-terminal binding protein 2)
- HIVEP2 (HIVEP zinc finger 2)
- SAMD4A (sterile alpha motif domain containing 4A)
- CLIC4 (CLIC family member 4)
- MPRIP (myosin phosphatase Rho interacting protein)
- PPP1R10 (protein phosphatase 1 regulatory subunit 10)
- HSPD1 (heat shock protein family D (Hsp60) member 1)
- BICD1 (BICD cargo adaptor 1)
- CAVIN1 (caveolae associated protein 1)
- APLP2 (amyloid beta precursor like protein 2)
- ASXL1 (ASXL transcriptional regulator 1)
- AEBP2 (AE binding protein 2)
- ERC1 (ELKS/RAB6-interacting/CAST family member 1)
- SLC38A2 (solute carrier family 38 member 2)
- PTPRK (protein tyrosine phosphatase receptor type K)
- RPS2 (ribosomal protein S2)
- CPNE1 (copine 1)
- RBBP6 (RB binding protein 6, ubiquitin ligase)
- SMAD3 (SMAD family member 3)
- H1-4 (H1.4 linker histone, cluster member)
- IMMP2L (inner mitochondrial membrane peptidase subunit 2)
- SIPA1L1 (signal induced proliferation associated 1 like 1)
- NFE2L1 (NFE2 like bZIP transcription factor 1)
- IQCJ-SCHIP1 (IQCJ-SCHIP1 readthrough)
- EIF4G3 (eukaryotic translation initiation factor 4 gamma 3)
- ATXN1 (ataxin 1)
- ANKRD11 (ankyrin repeat domain 11)
- MTAP (methylthioadenosine phosphorylase)
- RIMS2 (regulating synaptic membrane exocytosis 2)
- E2F3 (E2F transcription factor 3)
- EXOC4 (exocyst complex component 4)
- RASAL2 (RAS protein activator like 2)
- DIAPH3 (diaphanous related formin 3)
- RB1 (RB transcriptional corepressor 1)
- NASP (nuclear autoantigenic sperm protein)
- PRELID2 (PRELI domain containing 2)
- IGF2BP2 (insulin like growth factor 2 mRNA binding protein 2)
- NABP1 (nucleic acid binding protein 1)
- ADIPOR2 (adiponectin receptor 2)

Decreased expression (100):
- GAPDH (glyceraldehyde-3-phosphate dehydrogenase)
- FN1 (fibronectin 1)
- FTL (ferritin light chain)
- SERPINE1 (serpin family E member 1)
- HLA-B (major histocompatibility complex, class I, B)
- IGFBP3 (insulin like growth factor binding protein 3)
- FTH1 (ferritin heavy chain 1)
- UGCG (UDP-glucose ceramide glucosyltransferase)
- NDRG1 (N-myc downstream regulated 1)
- HSPA5 (heat shock protein family A (Hsp70) member 5)
- DEK (DEK proto-oncogene)
- NAMPT (nicotinamide phosphoribosyltransferase)
- HSP90B1 (heat shock protein 90 beta family member 1)
- MT1X (metallothionein 1X)
- ANXA2 (annexin A2)
- ABI3BP (ABI family member 3 binding protein)
- SLC12A8 (solute carrier family 12 member 8)
- LDHA (lactate dehydrogenase A)
- DLG1 (discs large MAGUK scaffold protein 1)
- UBA6 (ubiquitin like modifier activating enzyme 6)
- GOLGA4 (golgin A4)
- ARF4 (ARF GTPase 4)
- F3 (coagulation factor III, tissue factor)
- ABCA1 (ATP binding cassette subfamily A member 1)
- MARCKS (myristoylated alanine rich protein kinase C substrate)
- LOC112694756 (uncharaterized LOC112694756)
- ERO1A (endoplasmic reticulum oxidoreductase 1 alpha)
- ARFGEF2 (ARF guanine nucleotide exchange factor 2)
- ANXA1 (annexin A1)
- FOSL1 (FOS like 1, AP-1 transcription factor subunit)
- CALR (calreticulin)
- UBC (ubiquitin C)
- PLIN2 (perilipin 2)
- SCD (stearoyl-CoA desaturase)
- CTSD (cathepsin D)
- LMAN1 (lectin, mannose binding 1)
- PDIA3 (protein disulfide isomerase family A member 3)
- LOX (lysyl oxidase)
- NFKBIZ (NFKB inhibitor zeta)
- P4HB (prolyl 4-hydroxylase subunit beta)
- POSTN (periostin)
- IFITM3 (interferon induced transmembrane protein 3)
- RLF (RLF zinc finger)
- SOD2 (superoxide dismutase 2)
- ZNF292 (zinc finger protein 292)
- OSMR (oncostatin M receptor)
- B4GALT5 (beta-1,4-galactosyltransferase 5)
- WDR45B (WD repeat domain 45B)
- HLA-E (major histocompatibility complex, class I, E)
- ZFR (zinc finger RNA binding protein)
- MMP12 (matrix metallopeptidase 12)
- TNFAIP3 (TNF alpha induced protein 3)
- PGK1 (phosphoglycerate kinase 1)
- SLC25A36 (solute carrier family 25 member 36)
- IFI6 (interferon alpha inducible protein 6)
- PTBP3 (polypyrimidine tract binding protein 3)
- NPEPPS (aminopeptidase puromycin sensitive)
- PHACTR1 (phosphatase and actin regulator 1)
- HLA-A (major histocompatibility complex, class I, A)
- CXCL8 (C-X-C motif chemokine ligand 8)
- KPNB1 (karyopherin subunit beta 1)
- COPB1 (coat protein complex I subunit beta 1)
- B2M (beta-2-microglobulin)
- DPM1 (dolichyl-phosphate mannosyltransferase subunit 1, catalytic)
- PFN1 (profilin 1)
- TXNRD1 (thioredoxin reductase 1)
- SEC24A (SEC24 homolog A, COPII component)
- ELL2 (elongation factor for RNA polymerase II 2)
- RBMS3 (RNA binding motif single stranded interacting protein 3)
- GBE1 (1,4-alpha-glucan branching enzyme 1)
- BTG1 (BTG anti-proliferation factor 1)
- TRAM1 (translocation associated membrane protein 1)
- PDE10A (phosphodiesterase 10A)
- TUBB (tubulin beta class I)
- NOP58 (NOP58 ribonucleoprotein)
- ETS1 (ETS proto-oncogene 1, transcription factor)
- DENND4C (DENN domain containing 4C)
- ANKRD28 (ankyrin repeat domain 28)
- RPLP1 (ribosomal protein lateral stalk subunit P1)
- NUP58 (nucleoporin 58)
- ESYT2 (extended synaptotagmin 2)
- KIAA1958 (KIAA1958)
- MTDH (metadherin)
- SUCO (SUN domain containing ossification factor)
- MINDY2 (MINDY lysine 48 deubiquitinase 2)
- IL1RAP (interleukin 1 receptor accessory protein)
- ATP13A3 (ATPase 13A3)
- DTNA (dystrobrevin alpha)
- TMSB10 (thymosin beta 10)
- TPD52 (tumor protein D52)
- PNRC1 (proline rich nuclear receptor coactivator 1)
- KMT2C (lysine methyltransferase 2C)
- P4HA1 (prolyl 4-hydroxylase subunit alpha 1)
- S100A6 (S100 calcium binding protein A6)
- RIOK3 (RIO kinase 3)
- SULF1 (sulfatase 1)
- SEC31A (SEC31 homolog A, COPII component)
- PPDPF (pancreatic progenitor cell differentiation and proliferation factor)
- RNF168 (ring finger protein 168)
- INSIG2 (insulin induced gene 2)
